# Expression In Hippocampus Of 10 Wk N171-82Q HD Mice GSE44306

Organism: Homo sapiens
Source: Enrichr library HDSigDB Human 2021
Set type: gene signatures collected for Huntington's disease research
Resource: https://www.hdinhd.org/

Genes (86):
RFX3, GABRA5, PTGS2, CDC40, WASF1, LCT, CHGB, PRNP, SCN9A, NTSR1, CNKSR2, CAP2, IQGAP2, CAMKV, PENK, MYO5B, STRIP2, STXBP6, SORT1, ATP2B1, GIT1, GALNT17, CALB1, CPNE9, CIRBP,
OLFM2, BRINP1, ITPKA, ARC, SV2C, TAFA1, DRD5, KCNK4, ADCY1, PRKCD, HTR1B, DDN, SSTR4, LYST, ALOX12B, GLIS3, GPR63, JPH1, PSRC1, CAMK2N2, RASGRP1, HSPA1B, PTK2B, PLCH2, SEPTIN5,
CTXN1, CRACDL, CHST1, GPD1, GNG4, PLK5, HOMER3, HTRA4, WIPF3, MATN2, OLFM1, TRPC6, MAST3, ENC1, NFYA, CABP7, KCTD4, PITPNM2, HSPA1A, RASD2, KCNH3, GRIN2A, BAMBI, ANXA11, KALRN,
NPTX1, LURAP1L, NPNT, ZMYND8, VWA3B, BTBD9, ANO3, GABRD, WFS1, RASL10A, PLEKHA2

Study: GSE44306
